Organism: Homo sapiens
Source: Enrichr library RNAseq Automatic GEO Signatures Human
Set type: genes differentially expressed between conditions of a GEO RNA-seq study

Up-regulated or higher (250):
ABC7-42404400C24.1, ABCA1, ABL2, ABLIM2, ACER2, ACSS1, ADGRG1, ADIPOR2, AFF4, AHNAK2, AMDHD2, ANKRD1, ANKRD65, AP5Z1, APOE, APP, ARHGAP21, ARHGEF28, ARHGEF40, ARL4C, ATP6AP1, ATP6V0A1, ATP6V1B2, AVL9, BEST1,
BEX1, BEX2, BEX4, BMP2K, BRI3, BRINP1, C14orf132, C1orf54, C6orf141, CACUL1, CARMIL3, CCN3, CDKL2, CETP, CHI3L1, CHST1, CHST11, CIMAP3, CLCN5, CLCN7, CLDN1, CLN3, COL16A1, COPRS, CORO1C,
CPEB1, CPEB2, CPVL, CRACD, CRYM, CTNS, CTSA, DAB2, DCLK2, DDIT3, DIXDC1, DKK3, DNAJC6, DNASE1L3, DPP4, DSG3, DST, DUSP3, DUSP4, DYNC1I1, EDEM1, ELOVL7, EPB41, ERG, FAM181B,
FAM89A, FANCE, FBXO32, FHDC1, FICD, FLCN, FNIP1, FNIP2, FTH1, FTH1P10, FTH1P2, FYB1, GCNT4, GDF15, GJA3, GLMP, GM2A, GNPDA1, GNS, GPCPD1, GPNMB, GPR137B, GRK4, GSK3B, GULP1,
H2AC19, H2AC6, H2BC21, H2BC4, HABP4, HDAC9, HEXB, HLA-A, HLA-B, HLA-C, HLA-E, HLA-F, HMGB3, HPS1, HS1BP3, HTR1D, HTR3A, IFNLR1, IGFL1P1, IL17RD, IL33, IL6R, INSIG1, ISY1-RAB43, KDSR,
KIAA0513, KIAA0930, KIF3C, KIT, KLHDC8B, LACTB, LAMA1, LCP1, LGALSL, LHFPL2, LPCAT1, LRRC3, LRRC8A, LRRN1, MACF1, MAP3K12, MAPK8IP2, MARVELD3, MAT1A, MCOLN3, MCTP1, MERTK, MGAT5, MICAL2, MICU1,
MYD88, MYO5A, NEU1, NID1, NPC1, NRG1, NSG1, NUP50, OLFML2A, OLFML3, OPTN, OSTM1, PCDH7, PFKFB2, PIK3CD, PIP4P2, PLD6, PLEKHB2, PNMA6A, PRNP, PROS1, PRXL2A, PSAP, PSAPL1, PSG8,
PSG9, PSMD8P1, PTPRE, PXDC1, RAB3IL1, RAB7A, RELL1, RELL2, RENBP, RESF1, RHOQ, RILP, RNASE7, RP11-420L9.2, RP11-45M22.4, RP13-104F24.1, RRAGC, RTL5, SCD, SDS, SEL1L3, SEMA5B, SERPING1, SFXN3, SH2D3C,
SH2D5, SLAMF7, SLC20A2, SLC29A3, SLC3A2, SLC66A1, SLIT2, SMCR8, SMIM29, SNAP91, SNX27, SNX8, SPAG9, SPHK1, SPIRE1, SPON2, SQSTM1, SRPK2, STARD4, STON2, STRIP2, STX3, SUSD1, SWAP70, TACC1,
TAF13, TBC1D2, TBC1D20, TCHH, TCHHL1, TG, THSD7A, TIMP2, TINF2, TIPE3, TJP2, TLL2, TMC7, TMTC1, TOLLIP, TPP1, TRIB3, TULP4, UAP1L1, UBASH3B, USP32, VAT1, VIPR1, VTCN1, ZNF554

Down-regulated or lower (250):
ITGA10, UCN2, NUDT13, IL20RA, PMFBP1, NEIL3, SYTL1, CYP4F29P, CAVIN2, CHPT1, MYEOV, CDCA3, ANKRD20A11P, PTGER2, TAS2R20, RSPO2, ETNK2, WNT3A, CLDN8, TMCO6, BGN, ANGPT1, ADGRG2, RNF150, PHKA2,
BIRC3, RPL4, CMAHP, IGFLR1, TSC22D3, SYT12, SULT1B1, KRT19, DET1, CCDC80, PDGFRA, ALPP, MYCBP, PCDH9, NAP1L1, ACP6, RP1, CAV2, PAN2, GDF1, EEF1G, GRB14, CDH12, ERBB4, PLAC8,
RASSF4, HPSE, ARRDC2, RIBC2, NHP2, UPK2, SULT1E1, C16orf96, HIRIP3, HM13, EEF1A1P13, GABRP, RPL4P5, GPR20, RARB, LAMA2, INHA, PRKD1, ANKRD2, STARD13, GRIA3, NDC1, SKA3, SERPINA3, ALDH1A1,
RNF207, RP11-408P14.1, DNAJB4, CFAP44, EBI3, EDN1, SYCP3, MAPK4, ADIRF, KCNE3, PPP1R16B, LIN7A, AACSP1, CTB-52I2.4, HCAR2, HSD11B2, SLC16A7, TRMT9B, DERL3, SCLT1, SLX1A, DEPDC1B, DCLK1, POLG2, TRIM59,
CNR1, ATG7, BEST2, BLM, CEP70, CYP4F35P, TMEM205, LOXL4, HCAR3, SLC16A12, C21orf58, L3HYPDH, SYT8, RP11-295K3.1, PHACTR3, AC007040.11, COMT, AGR2, IPO5, EHBP1, ARHGEF39, TBXAS1, ITGB6, EBPL, MSLN,
INHBA, SCHIP1, TFCP2L1, ZNF22, KRT13, PTPRS, LMCD1, A4GALT, SOD3, CTC-451P13.1, CLCN1, SDK1, RPS2, PNMT, PRIM1, PABPC1L, VSTM2L, COL7A1, CENPM, LRRC73, OLR1, ROS1, TNC, CDKN2C, GLT8D1,
EDAR, LIFR, ZBTB16, MTUS2, IFT27, PFN4, HSD17B8, CDC45, C14orf93, RTN1, EME1, NANS, P3H2, DPH5, ST6GAL1, DCXR, SMAD9, ZRANB3, RIPK4, COL3A1, MGAT3, ABCA17P, STXBP6, ZNF248, ASS1,
RBP4, GSAP, STRA6, IL7R, KCNK5, SLC25A21, SYN2, ZBED8, SLCO2A1, RP11-599J14.2, ID1, PLA2G2A, TP53I3, CASTOR1, TLR5, UPK1B, AQP5, EXO1, VSIR, IGFBP2, ACSF2, NSUN6, LYPD1, DDIT4L, ESCO2,
FBXO43, DCN, SCGB1A1, PDE4D, KRT4, PYCR1, IMPDH2, MAML2, CUX2, SYCE2, BCL2L15, DELE1, MEIS1, ADRB2, KIF15, EXOSC5, CAPNS1, FAM107A, CAV1, RP11-313P13.4, TYMS, IGFBP6, KRT39, SPDYE18, RPL3,
RPSA, FAM131B, KIF20A, SNX18P13, KIF18A, SKINT1L, CRLF1, RP11-22B23.1, MYBPC1, KRT20, SPC24, ISLR, RP11-342L8.2, ALDH3B1, LGR6, BUB1B, CCN2, XTBD1, C9orf152, ANPEP, FAHD2A, MMP9, TUBA1B, SYNPO, RAB15

Gene list: Azithromycin Multivesicular Bodies Epithelia GSE128523 1
Study: GSE128523
